CPC013 A549 24H-s1216-10.0
Homo sapiens, Enrichr library LINCS L1000 Chem Pert

Set type: genes differentially expressed after treatment with a drug or compound
Resource: https://clue.io/

Up-regulated or higher (57):
ARHGAP19 ATP2B2 BBIP1 CCNC CGA CHML CMAS DIMT1 DLEC1 HACL2 HNRNPA3 HSPA13 IGF2R ITGB4 ITM2B JAK3 JUN KCND3 KIF18B KLRC3 LOC100508797 MPP3 NOS2 NOX4 NPM1
NPM3 NPY NR3C1 NSUN5P1 NTRK2 NUP42 NUSAP1 OGT OLFML2B OR2W1 PEA15 PLXNB2 PMS2P3 PON1 PPP1R7 PRDM2 PRDM5 PTPN22 PTPRJ PYY RBM42 SLC66A2 SNTB2 TAOK2 TCF3
TCF7 TCFL5 TG TGM2 TGM5 ULK2 WFDC8

Down-regulated or lower (53):
ABHD17A, AOX1, ARMH3, AUP1, B3GALT1, BAD, BECN1, BNC2, CACNA1I, CACYBP, CALM1, CANX, CAPRIN1, CCL19, CCL5, CD84, CDC7, CEP85, CHIC2, CNOT4, COPS8, COPZ2, CORO1A, CRB1, CREBL2,
CRYGC, CTSD, DAXX, DSG2, EHMT1, ESRRA, ESS2, FDFT1, FGFR2, FKBP4, GCAT, GYS1, HAND2, HOXD10, IARS2, IGHM, IQGAP1, JADE2, METRN, NPC1, PTK2B, RAC2, SGCB, SKIC2, STAT5B,
TIMP2, UBE2J1, ZNF586
